Organism: Homo sapiens
Source: Enrichr library LINCS L1000 Chem Pert
Set type: genes differentially expressed after treatment with a drug or compound
Resource: https://clue.io/

Up-regulated or higher (68):
ADRA1A, AMDHD2, AMOT, ANGPTL2, ANO1, ANO2, AP1S1, AP2S1, ATP6V1E1, BBS4, BMP3, BMP7, BRCA2, BSPRY, C11orf71, CALM3, CCDC59, CCL25, CD44, CGGBP1, CHAF1B, CLEC16A, CNGB3, CXXC1, CYLD,
CYP2W1, DICER1, DMAC2, EHD2, ERAP1, FBXL12, FBXO28, FGA, FHL2, FNBP1, GATA3, GNB1L, HADHA, HMGA2, HSP90B1, HSPH1, IFNA2, IGFBP1, IL13RA1, KIF5C, KLHL21, LAP3, LSM14B, MAIP1, MYO1F,
NPRL3, NREP, NUSAP1, OXSR1, PHGDH, PRCP, PTK2B, RBM48, REG1CP, SLC27A3, SQOR, TRAM2, UBE2L6, UTP25, VGLL4, VIPAS39, ZNF586, ZW10

Down-regulated or lower (107):
- PLEKHH3 (pleckstrin homology, MyTH4 and FERM domain containing H3)
- CRISP1 (cysteine rich secretory protein 1)
- TRAM2 (translocation associated membrane protein 2)
- FAIM (Fas apoptotic inhibitory molecule)
- CCDC40 (coiled-coil domain 40 molecular ruler complex subunit)
- GYG2 (glycogenin 2)
- CEP68 (centrosomal protein 68)
- CLUL1 (clusterin like 1)
- CLIC1 (CLIC family member 1)
- ALPL (alkaline phosphatase, biomineralization associated)
- COPE (coat protein complex I subunit epsilon)
- CAST (calpastatin)
- DSP (desmoplakin)
- DNAH6 (dynein axonemal heavy chain 6)
- CLU (clusterin)
- OXA1L (OXA1L mitochondrial inner membrane insertase)
- ELK4 (ETS transcription factor ELK4)
- KAT8 (lysine acetyltransferase 8)
- COPZ1 (coat protein complex I subunit zeta 1)
- TSKU (tsukushi, small leucine rich proteoglycan)
- DCPS (decapping enzyme, scavenger)
- TP53BP1 (tumor protein p53 binding protein 1)
- ATP2B2 (ATPase plasma membrane Ca2+ transporting 2)
- SPAG7 (sperm associated antigen 7)
- ARAP2 (ArfGAP with RhoGAP domain, ankyrin repeat and PH domain 2)
- BZW1 (basic leucine zipper and W2 domains 1)
- ALDH7A1 (aldehyde dehydrogenase 7 family member A1)
- BBLN (bublin coiled coil protein)
- DRAP1 (DR1 associated protein 1)
- DLGAP1 (DLG associated protein 1)
- LINC01565 (long independently transcribed non-coding RNA 1565)
- CLN3 (CLN3 lysosomal/endosomal transmembrane protein, battenin)
- CHD3 (chromodomain helicase DNA binding protein 3)
- IDH3G (isocitrate dehydrogenase (NAD(+)) 3 non-catalytic subunit gamma)
- CD63 (CD63 molecule)
- IPO9 (importin 9)
- COPS8 (COP9 signalosome subunit 8)
- HBB (hemoglobin subunit beta)
- FAM53B (family with sequence similarity 53 member B)
- PPP1CA (protein phosphatase 1 catalytic subunit alpha)
- H2BC8 (H2B clustered histone 8)
- PPIA (peptidylprolyl isomerase A)
- IGFALS (insulin like growth factor binding protein acid labile subunit)
- HTR3A (5-hydroxytryptamine receptor 3A)
- LHCGR (luteinizing hormone/choriogonadotropin receptor)
- DTNA (dystrobrevin alpha)
- DCP1A (decapping mRNA 1A)
- HAVCR1 (hepatitis A virus cellular receptor 1)
- CAPG (capping actin protein, gelsolin like)
- KCND3 (potassium voltage-gated channel subfamily D member 3)
- XRCC4 (X-ray repair cross complementing 4)
- EIF5A (eukaryotic translation initiation factor 5A)
- HLA-DMA (major histocompatibility complex, class II, DM alpha)
- APOL5 (apolipoprotein L5)
- EPHX2 (epoxide hydrolase 2)
- ARHGEF18 (Rho/Rac guanine nucleotide exchange factor 18)
- ATN1 (atrophin 1)
- ITGB4 (integrin subunit beta 4)
- ARID5B (AT-rich interaction domain 5B)
- CCL5 (C-C motif chemokine ligand 5)
- AKR1C3 (aldo-keto reductase family 1 member C3)
- MIA2 (MIA SH3 domain ER export factor 2)
- COPS7B (COP9 signalosome subunit 7B)
- CD3E (CD3 epsilon subunit of T-cell receptor complex)
- ATP5PO (ATP synthase peripheral stalk subunit OSCP)
- HSP90AA1 (heat shock protein 90 alpha family class A member 1)
- CORT (cortistatin)
- SMNDC1 (survival motor neuron domain containing 1)
- DNAJB4 (DnaJ heat shock protein family (Hsp40) member B4)
- ERG28 (ergosterol biosynthesis 28 homolog)
- AOX1 (aldehyde oxidase 1)
- APOL3 (apolipoprotein L3)
- AGPAT1 (1-acylglycerol-3-phosphate O-acyltransferase 1)
- NPR2 (natriuretic peptide receptor 2)
- ELOVL6 (ELOVL fatty acid elongase 6)
- ETF1 (eukaryotic translation termination factor 1)
- ARHGAP33 (Rho GTPase activating protein 33)
- EHMT1 (euchromatic histone lysine methyltransferase 1)
- NOC2L (NOC2 like nucleolar associated transcriptional repressor)
- CARMIL1 (capping protein regulator and myosin 1 linker 1)
- ADCY9 (adenylate cyclase 9)
- CCDC33 (coiled-coil domain containing 33)
- ATXN2L (ataxin 2 like)
- SNX13 (sorting nexin 13)
- COL18A1 (collagen type XVIII alpha 1 chain)
- CDC14B (cell division cycle 14B)
- ITCH (itchy E3 ubiquitin protein ligase)
- PPID (peptidylprolyl isomerase D)
- ARHGAP32 (Rho GTPase activating protein 32)
- GRM5 (glutamate metabotropic receptor 5)
- TM4SF1 (transmembrane 4 L six family member 1)
- RUVBL1 (RuvB like AAA ATPase 1)
- IER3 (immediate early response 3)
- HLA-DRA (major histocompatibility complex, class II, DR alpha)
- ENSA (endosulfine alpha)
- AGER (advanced glycosylation end-product specific receptor)
- ENDOU (endonuclease, poly(U) specific)
- PPFIBP2 (PPFIB scaffold protein 2)
- UBR5 (ubiquitin protein ligase E3 component n-recognin 5)
- C11orf58 (chromosome 11 open reading frame 58)
- ACAA2 (acetyl-CoA acyltransferase 2)
- CACNB1 (calcium voltage-gated channel auxiliary subunit beta 1)
- CENPS (centromere protein S)
- DCAF8 (DDB1 and CUL4 associated factor 8)
- TMEM230 (transmembrane protein 230)
- NRIP1 (nuclear receptor interacting protein 1)
- APMAP (adipocyte plasma membrane associated protein)

Gene set: CPC006 SNGM 6H-parthenolide-10.0
